Gene set: LJP006 MCF10A 24H-CGP-60474-0.12
Species: Homo sapiens
Database: Enrichr library LINCS L1000 Chem Pert
Set type: genes differentially expressed after treatment with a drug or compound
Resource: https://clue.io/

Up-regulated or higher (165):
A2M, ABCA1, ACKR3, ADAMTS1, ADD3, ADIPOQ, AIF1, ALDH5A1, ALDOC, ANGPTL2, APOE, AQP1, ASPN, ATP2B1, ATP6AP1, ATXN1, BACE2, BBX, BLNK, BMP2, BNIP3L, BSG, CADM1, CCL20, CCL8,
CD209, CD36, CD4, CD47, CD99, CEP70, CFI, CHI3L1, CILP, COL11A1, COL5A2, COL6A1, COLEC12, CPE, CTSK, CTTN, CYBA, DDR2, DHRS2, DKK3, DOK5, ECM1, EGFL6, EGR1, EIF5A,
ERBB4, ESR1, F13A1, FABP4, FBN1, FCGR2B, FCGR2C, FEZ1, FHL1, FRY, FST, G0S2, GADD45B, GAP43, GPNMB, GPX3, GSN, GSTM3, GUCY1B1, H1-2, HBB, HLA-DQA1, IFIT1, IFITM1, IGFBP2,
IGFBP3, IGFBP5, IKZF1, IL1R1, IL6, INHBA, ISG15, ITFG1, ITGAV, ITM2A, ITM2C, LPL, LRRC17, LTBP1, MAN2B2, ME1, MECOM, MFAP2, MFAP5, MMD, MMP9, MN1, MXI1, MXRA5, MYLK,
NFKB2, NOTCH3, OPTN, P4HA1, PCK1, PDGFRA, PDZD2, PLIN1, PLOD2, PLPP3, PLPPR4, PLVAP, PRKAR2B, PRKCI, PTGS1, PTGS2, PTPRC, QPRT, RAMP1, RBP1, RBP4, REEP5, RGS5, RNASET2, RPL39L,
SCD, SCD5, SCUBE2, SDC2, SEMA3C, SERINC5, SERPINF1, SFRP4, SH3BP5, SLC16A7, SMARCA1, SORT1, SPARCL1, SSR4, SST, ST3GAL5, STC1, SULF1, TBC1D9, TCF4, TENT5A, TFPI, THBS4, THY1, TIMP3,
TM7SF2, TMEM45A, TNIP1, TPGS2, TRAK2, TSPAN7, TTC3, TYROBP, VTCN1, VWA5A, WNT5A, XIST, ZNF331, ZNF423, ZNF91

Down-regulated or lower (88):
- USP22 (ubiquitin specific peptidase 22)
- CARD10 (caspase recruitment domain family member 10)
- RAE1 (ribonucleic acid export 1)
- TIMM9 (translocase of inner mitochondrial membrane 9)
- CDC25B (cell division cycle 25B)
- NET1 (neuroepithelial cell transforming 1)
- CACYBP (calcyclin binding protein)
- AKR1B10 (aldo-keto reductase family 1 member B10)
- MELK (maternal embryonic leucine zipper kinase)
- KIF14 (kinesin family member 14)
- HNRNPF (heterogeneous nuclear ribonucleoprotein F)
- IMPA2 (inositol monophosphatase 2)
- S100A2 (S100 calcium binding protein A2)
- TXLNA (taxilin alpha)
- CCNA2 (cyclin A2)
- RPS4Y1 (ribosomal protein S4 Y-linked 1)
- WEE1 (WEE1 G2 checkpoint kinase)
- COTL1 (coactosin like F-actin binding protein 1)
- TRAPPC3 (trafficking protein particle complex subunit 3)
- UBE2C (ubiquitin conjugating enzyme E2 C)
- HSPH1 (heat shock protein family H (Hsp110) member 1)
- GLOD4 (glyoxalase domain containing 4)
- MKNK2 (MAPK interacting serine/threonine kinase 2)
- NUP62 (nucleoporin 62)
- PCNA (proliferating cell nuclear antigen)
- TUBA4A (tubulin alpha 4a)
- HSP90AA1 (heat shock protein 90 alpha family class A member 1)
- TBL1X (transducin beta like 1 X-linked)
- TCN1 (transcobalamin 1)
- CKS2 (CDC28 protein kinase regulatory subunit 2)
- EZH2 (enhancer of zeste 2 polycomb repressive complex 2 subunit)
- CSE1L (chromosome segregation 1 like)
- FABP5 (fatty acid binding protein 5)
- KRT7 (keratin 7)
- ANXA2 (annexin A2)
- MICALL1 (MICAL like 1)
- BUB3 (BUB3 mitotic checkpoint protein)
- SNAP25 (synaptosome associated protein 25)
- HNRNPA1 (heterogeneous nuclear ribonucleoprotein A1)
- UBE2S (ubiquitin conjugating enzyme E2 S)
- CCT3 (chaperonin containing TCP1 subunit 3)
- RRM2 (ribonucleotide reductase regulatory subunit M2)
- NOP56 (NOP56 ribonucleoprotein)
- TRIP6 (thyroid hormone receptor interactor 6)
- HSPA8 (heat shock protein family A (Hsp70) member 8)
- RNPS1 (RNA binding protein with serine rich domain 1)
- ADGRG2 (adhesion G protein-coupled receptor G2)
- TXNRD1 (thioredoxin reductase 1)
- KRT15 (keratin 15)
- JADE2 (jade family PHD finger 2)
- KRT14 (keratin 14)
- LBR (lamin B receptor)
- CLTA (clathrin light chain A)
- ALDH1A1 (aldehyde dehydrogenase 1 family member A1)
- HEATR1 (HEAT repeat containing 1)
- GCH1 (GTP cyclohydrolase 1)
- MUC5B (mucin 5B, oligomeric mucus/gel-forming)
- UPP1 (uridine phosphorylase 1)
- FBL (fibrillarin rRNA 2'-O-methyltransferase)
- PLK1 (polo like kinase 1)
- CALM1 (calmodulin 1)
- MALL (mal, T cell differentiation protein like)
- MKI67 (marker of proliferation Ki-67)
- PHLDA2 (pleckstrin homology like domain family A member 2)
- BAZ1A (bromodomain adjacent to zinc finger domain 1A)
- MALT1 (MALT1 paracaspase)
- AKAP1 (A-kinase anchoring protein 1)
- KRT23 (keratin 23)
- AURKA (aurora kinase A)
- EIF5A (eukaryotic translation initiation factor 5A)
- PNP (purine nucleoside phosphorylase)
- MTHFD2 (methylenetetrahydrofolate dehydrogenase (NADP+ dependent) 2, methenyltetrahydrofolate cyclohydrolase)
- CTBP2 (C-terminal binding protein 2)
- SUPT16H (SPT16 homolog, facilitates chromatin remodeling subunit)
- KRT81 (keratin 81)
- DNAJA1 (DnaJ heat shock protein family (Hsp40) member A1)
- SLIRP (SRA stem-loop interacting RNA binding protein)
- ANP32E (acidic nuclear phosphoprotein 32 family member E)
- ZDHHC6 (zDHHC palmitoyltransferase 6)
- DDIT4 (DNA damage inducible transcript 4)
- DNAJB1 (DnaJ heat shock protein family (Hsp40) member B1)
- HNRNPU (heterogeneous nuclear ribonucleoprotein U)
- SUV39H1 (SUV39H1 histone lysine methyltransferase)
- TYMS (thymidylate synthetase)
- CDC20 (cell division cycle 20)
- SERPINB5 (serpin family B member 5)
- ERH (ERH mRNA splicing and mitosis factor)
- SFN (stratifin)
